CPC006 HT29 6H-isoliquiritigenin-10.0
Homo sapiens, Enrichr library LINCS L1000 Chem Pert

Set type: genes differentially expressed after treatment with a drug or compound
Resource: https://clue.io/

Up-regulated or higher (35):
- PMP22 (peripheral myelin protein 22)
- HSPH1 (heat shock protein family H (Hsp110) member 1)
- SMC1A (structural maintenance of chromosomes 1A)
- PTK2B (protein tyrosine kinase 2 beta)
- APOE (apolipoprotein E)
- POLD4 (DNA polymerase delta 4, accessory subunit)
- CEP97 (centrosomal protein 97)
- CLN3 (CLN3 lysosomal/endosomal transmembrane protein, battenin)
- ARHGAP28 (Rho GTPase activating protein 28)
- ASB4 (ankyrin repeat and SOCS box containing 4)
- ABAT (4-aminobutyrate aminotransferase)
- SH3BP5 (SH3 domain binding protein 5)
- BNC2 (basonuclin zinc finger protein 2)
- CD81 (CD81 molecule)
- HLF (HLF transcription factor, PAR bZIP family member)
- ABCA1 (ATP binding cassette subfamily A member 1)
- MELK (maternal embryonic leucine zipper kinase)
- EIF2B3 (eukaryotic translation initiation factor 2B subunit gamma)
- EPS8 (EGFR pathway substrate 8, signaling adaptor)
- PHGDH (phosphoglycerate dehydrogenase)
- IFNA2 (interferon alpha 2)
- B3GALT1 (beta-1,3-galactosyltransferase 1)
- SYNGR3 (synaptogyrin 3)
- NPBWR2 (neuropeptides B and W receptor 2)
- VAMP2 (vesicle associated membrane protein 2)
- AKR1A1 (aldo-keto reductase family 1 member A1)
- DICER1 (dicer 1, ribonuclease III)
- CDC40 (cell division cycle 40)
- ALDOB (aldolase, fructose-bisphosphate B)
- ERGIC3 (ERGIC and golgi 3)
- APBB2 (amyloid beta precursor protein binding family B member 2)
- EPHA3 (EPH receptor A3)
- KHDRBS3 (KH RNA binding domain containing, signal transduction associated 3)
- HLTF (helicase like transcription factor)
- EP300 (EP300 lysine acetyltransferase)

Down-regulated or lower (5):
AURKA, CCNC, COPB2, EPHX2, SYNRG
